Set: LJP006 MCF7 24H-BI-2536-1.11
Species: Homo sapiens
Database: Enrichr library LINCS L1000 Chem Pert
Set type: genes differentially expressed after treatment with a drug or compound
Resource: https://clue.io/

Up-regulated or higher (85):
- HLA-E (major histocompatibility complex, class I, E)
- IGHM (immunoglobulin heavy constant mu)
- CCK (cholecystokinin)
- INPP5D (inositol polyphosphate-5-phosphatase D)
- MFAP5 (microfibril associated protein 5)
- CALM1 (calmodulin 1)
- ANOS1 (anosmin 1)
- DHRS2 (dehydrogenase/reductase 2)
- LPIN1 (lipin 1)
- FAM50A (family with sequence similarity 50 member A)
- CYP3A5 (cytochrome P450 family 3 subfamily A member 5)
- EAF2 (ELL associated factor 2)
- DKK3 (dickkopf Wnt signaling pathway inhibitor 3)
- STOM (stomatin)
- ADA (adenosine deaminase)
- FUCA1 (alpha-L-fucosidase 1)
- ID2 (inhibitor of DNA binding 2)
- H2BC21 (H2B clustered histone 21)
- MAN2B1 (mannosidase alpha class 2B member 1)
- SERPINI1 (serpin family I member 1)
- MXRA7 (matrix remodeling associated 7)
- CD53 (CD53 molecule)
- FLRT3 (fibronectin leucine rich transmembrane protein 3)
- UBE2S (ubiquitin conjugating enzyme E2 S)
- AKR1C2 (aldo-keto reductase family 1 member C2)
- EIF1AY (eukaryotic translation initiation factor 1A Y-linked)
- GPX2 (glutathione peroxidase 2)
- NOSIP (nitric oxide synthase interacting protein)
- TOX3 (TOX high mobility group box family member 3)
- CAST (calpastatin)
- IL13RA2 (interleukin 13 receptor subunit alpha 2)
- SNX11 (sorting nexin 11)
- H2AC6 (H2A clustered histone 6)
- DDX3Y (DEAD-box helicase 3 Y-linked)
- PTCH1 (patched 1)
- PNKP (polynucleotide kinase 3'-phosphatase)
- STXBP1 (syntaxin binding protein 1)
- NPY (neuropeptide Y)
- NEBL (nebulette)
- FN1 (fibronectin 1)
- KLRK1 (killer cell lectin like receptor K1)
- CGA (glycoprotein hormones, alpha polypeptide)
- CES1 (carboxylesterase 1)
- TRAM2 (translocation associated membrane protein 2)
- PCDH9 (protocadherin 9)
- GREM1 (gremlin 1, DAN family BMP antagonist)
- COX7A1 (cytochrome c oxidase subunit 7A1)
- ID4 (inhibitor of DNA binding 4)
- BEX1 (brain expressed X-linked 1)
- PDE4DIP (phosphodiesterase 4D interacting protein)
- MLF1 (myeloid leukemia factor 1)
- LRPAP1 (LDL receptor related protein associated protein 1)
- COL4A6 (collagen type IV alpha 6 chain)
- AKR1C1 (aldo-keto reductase family 1 member C1)
- NR3C1 (nuclear receptor subfamily 3 group C member 1)
- GM2A (ganglioside GM2 activator)
- LGMN (legumain)
- CAP1 (cyclase associated actin cytoskeleton regulatory protein 1)
- ITGA6 (integrin subunit alpha 6)
- LYZ (lysozyme)
- CD36 (CD36 molecule (CD36 blood group))
- SH3BGR (SH3 domain binding glutamate rich protein)
- FHL1 (four and a half LIM domains 1)
- ME2 (malic enzyme 2)
- SAT1 (spermidine/spermine N1-acetyltransferase 1)
- KDM5D (lysine demethylase 5D)
- TPM2 (tropomyosin 2)
- VIM (vimentin)
- LRP4 (LDL receptor related protein 4)
- MAP1LC3B (microtubule associated protein 1 light chain 3 beta)
- CD24 (CD24 molecule)
- TGFBI (transforming growth factor beta induced)
- NEU1 (neuraminidase 1)
- IFI27 (interferon alpha inducible protein 27)
- NPTX2 (neuronal pentraxin 2)
- RPS4Y1 (ribosomal protein S4 Y-linked 1)
- SMC6 (structural maintenance of chromosomes 6)
- GLRX (glutaredoxin)
- DSP (desmoplakin)
- CEMIP2 (cell migration inducing hyaluronidase 2)
- ALDOC (aldolase, fructose-bisphosphate C)
- STUB1 (STIP1 homology and U-box containing protein 1)
- SDC2 (syndecan 2)
- STAT3 (signal transducer and activator of transcription 3)
- SOX9 (SRY-box transcription factor 9)

Down-regulated or lower (87):
- ABLIM1 (actin binding LIM protein 1)
- ATF1 (activating transcription factor 1)
- BCL2 (BCL2 apoptosis regulator)
- BMP7 (bone morphogenetic protein 7)
- BRCA1 (BRCA1 DNA repair associated)
- CCL20 (C-C motif chemokine ligand 20)
- CCNE2 (cyclin E2)
- CDKN2C (cyclin dependent kinase inhibitor 2C)
- COL6A2 (collagen type VI alpha 2 chain)
- CRISP3 (cysteine rich secretory protein 3)
- CXCL12 (C-X-C motif chemokine ligand 12)
- DEFB1 (defensin beta 1)
- DENND2D (DENN domain containing 2D)
- DEPTOR (DEP domain containing MTOR interacting protein)
- DNAJC9 (DnaJ heat shock protein family (Hsp40) member C9)
- DSCC1 (DNA replication and sister chromatid cohesion 1)
- DTL (denticleless E3 ubiquitin protein ligase adapter)
- DYNLT3 (dynein light chain Tctex-type 3)
- E2F8 (E2F transcription factor 8)
- EFS (embryonal Fyn-associated substrate)
- ELOVL6 (ELOVL fatty acid elongase 6)
- EML3 (EMAP like 3)
- ESR1 (estrogen receptor 1)
- F12 (coagulation factor XII)
- FABP5 (fatty acid binding protein 5)
- FEN1 (flap structure-specific endonuclease 1)
- FHL2 (four and a half LIM domains 2)
- GALNT12 (polypeptide N-acetylgalactosaminyltransferase 12)
- GATM (glycine amidinotransferase)
- GINS1 (GINS complex subunit 1)
- HACD3 (3-hydroxyacyl-CoA dehydratase 3)
- HOXA10 (homeobox A10)
- HSPA2 (heat shock protein family A (Hsp70) member 2)
- ICAM3 (intercellular adhesion molecule 3)
- IER3 (immediate early response 3)
- IFI44 (interferon induced protein 44)
- IGF1R (insulin like growth factor 1 receptor)
- IGFBP4 (insulin like growth factor binding protein 4)
- IGL (immunoglobulin lambda locus)
- INPP4B (inositol polyphosphate-4-phosphatase type II B)
- JADE2 (jade family PHD finger 2)
- LOXL1 (lysyl oxidase like 1)
- LY6E (lymphocyte antigen 6 family member E)
- MAFF (MAF bZIP transcription factor F)
- MAL (mal, T cell differentiation protein (MAL blood group))
- MCM2 (minichromosome maintenance complex component 2)
- MCM6 (minichromosome maintenance complex component 6)
- MCTP1 (multiple C2 and transmembrane domain containing 1)
- MDK (midkine)
- MFAP2 (microfibril associated protein 2)
- MLPH (melanophilin)
- MTHFD1 (methylenetetrahydrofolate dehydrogenase, cyclohydrolase and formyltetrahydrofolate synthetase 1)
- MUC16 (mucin 16, cell surface associated)
- MUC5B (mucin 5B, oligomeric mucus/gel-forming)
- MYO5C (myosin VC)
- NBN (nibrin)
- NETO2 (neuropilin and tolloid like 2)
- NIBAN1 (niban apoptosis regulator 1)
- NNT (nicotinamide nucleotide transhydrogenase)
- PALM (paralemmin)
- PCLAF (PCNA clamp associated factor)
- PLAT (plasminogen activator, tissue type)
- PLBD1 (phospholipase B domain containing 1)
- POLE2 (DNA polymerase epsilon 2, accessory subunit)
- PRIM1 (DNA primase subunit 1)
- PRSS23 (serine protease 23)
- PYCR1 (pyrroline-5-carboxylate reductase 1)
- RNF144A (ring finger protein 144A)
- SEPHS1 (selenophosphate synthetase 1)
- SLC26A2 (solute carrier family 26 member 2)
- SLC27A2 (solute carrier family 27 member 2)
- SLC2A10 (solute carrier family 2 member 10)
- SMAD1 (SMAD family member 1)
- SORBS3 (sorbin and SH3 domain containing 3)
- SPDEF (SAM pointed domain containing ETS transcription factor)
- SPON2 (spondin 2)
- TACSTD2 (tumor associated calcium signal transducer 2)
- THAP11 (THAP domain containing 11)
- TMEM97 (transmembrane protein 97)
- TSPAN4 (tetraspanin 4)
- TSPAN6 (tetraspanin 6)
- TSPAN8 (tetraspanin 8)
- TSPYL5 (TSPY like 5)
- UNG (uracil DNA glycosylase)
- WEE1 (WEE1 G2 checkpoint kinase)
- XBP1 (X-box binding protein 1)
- ZNF652 (zinc finger protein 652)
